# Allantoin_NCI-H661

Organism: Homo sapiens
Source: Harmonizome dataset Tahoe Therapeutics Tahoe 100M Perturbation Atlas
Set type: drug perturbation
Association: gene-drug perturbation associations by differential expression of gene following drug perturbation
Measurement: gene expression by RNA-seq

Allantoin perturbation in NCI-H661 cell line (Tahoe Therapeutics)

Increased expression (100):
PEG10, COL11A1, H1-0, VIM, COL5A2, ARL6IP1, PCLO, TOP2A, ERBB4, GPC3, SMYD3, TMSB10, CDH6, UACA, CADM2, CDH10, FOXP2, COL1A2, DST, SNX6, RALGAPA1, RPL23, BNIP3, LOC112694756, ENO1,
MEIS2, NR2F1, CNRIP1, CTNNA2, SOX2, RERE, NFIA, FST, GARS1, RPS6, SPTSSA, SAMD4B, SGO2, SSB, RAI1, PBX3, EIF4G3, TPX2, CLTC, METAP2, FOXG1, RPS3, PRPF40A, RPS19, RBMS3,
RPL18, SHROOM3, RBM39, PABPC1, MARCKS, PABPN1, FAM177A1, EEF2, PCDH9, CKAP2, CDH19, PLS3, ANK2, CTNNA3, SLC38A2, MYL12B, HECTD1, HMGB2, IRF2BP2, NCAM2, RPLP1, TRPS1, ADD3, TENM3, CENPE,
SLC2A4RG, RPS2, TTC3, P4HA1, PDCD5, UBE2K, NR6A1, IGF2BP2, THBS1, RAD21, MIB1, PRELID2, RPL4, SEC62, FBXO17, PPP1R14A, ZFR, TRIM2, DDAH1, RAB31, CENPF, PRRC2C, CSMD3, GNAS, ARB2A

Decreased expression (100):
PTMA HSP90B1 TPT1 RPS27A PDIA3 FNDC3B RPS16 RPS25 SPAG9 RPL36A NFKBIA RPL35A BIRC6 POLR2A SLC2A3 IMMP2L BRWD1 TSC22D2 HSPA9 PGAP1 MKLN1 RPS13 MAP1LC3B HSPA5 HMGCS1
NTM VDAC1 DCAF7 ASPH AFF1 UPP1 ATP5F1B KDM3A RPS24 RAB1A RPS8 GAPDH SMG1 RPL31 S100A10 PLPP1 CCDC102B SRP14 DNAJB1 FOXO1 RPL8 RPS15 CANX ANKRD11 RPS6KC1
CHD1 TRA2A UBC ELF2 HM13 RHEB RAPGEF2 RPS29 CCDC138 DEK HSP90AA1 HNRNPC VPS54 ZNF207 MTF2 CSNK1A1 FAF1 MCL1 SREBF2 TOP1 CAMTA1 HMGB1 CNNM4 ZC3HAV1 GLS2
POTEF RPS11 TUBA1B SQSTM1 TTC28 HIF1A MARCHF6 RPLP2 NRG1 PRR16 CITED2 ACACA KTN1 ASH1L CAMK2D FNBP1L HSPD1 USP34 APLP2 BAZ1A FOXC1 LGMN ERLEC1 MRPS6 ATXN2
